Organism: Homo sapiens
Source: Harmonizome dataset DeepCoverMOA Drug Mechanisms of Action
Set type: drug perturbation
Association: gene-small molecule associations by differential expression of gene following small molecule perturbation
Measurement: protein expression by mass spectrometry

High expression (99):
ALPP, ARID5B, CLIC3, KLHDC8B, ELF3, ALDH3B1, IFIT1, CDKN1B, PDCD4, PSMB10, IRF9, TACSTD2, PPL, LAMB2, ABAT, IFIT3, CLU, PBXIP1, TJP3, SEMA3C, AHNAK2, CASTOR2, DTX3L, DPP4, RBL2,
ITGB8, PARP9, ARG2, CCDC102A, VWA5A, TM7SF2, SLC2A3, SYBU, MTHFR, PCMTD1, CDA, HMOX1, AMACR, RBM47, SHFL, PSMB9, BCAM, EPN3, MMP14, CRIP2, NR3C1, MAP2, GPC1, PLD1, HID1,
MSRB2, PLOD2, OPTN, SNCA, L1CAM, OASL, SAMD9, APOL2, SLC44A2, NIPSNAP3A, MSLN, TNS3, CDKN1A, ALPK3, GSDME, PALM3, TSC22D4, TLL2, PGM2L1, ENPP5, NPTXR, CGN, PACSIN1, SYTL1, AASS,
ALDH6A1, MTUS1, ZKSCAN3, PLA2G6, UNC13D, NEU1, WDTC1, ELMO3, TUFT1, CRABP2, FTH1, BDH2, PHLDB1, UBE2L6, PLCD1, FBXL8, MRAS, NUCKS1, C6orf132, PCMTD2, CAPN5, RASSF2, KLK7, ABCC2

Low expression (99):
NEIL3 CCNA2 DUOX1 RRM2 DUSP4 ANLN GMNN CCNB1 CLSPN DUSP6 TPX2 CCNB2 PCLAF CCNA1 CDCA5 PLK1 AURKA BUB1 TACC3 EXO1 CKAP2 AURKB PTTG1 CDCA8 TK1
TOP2A TNS4 CHAC1 MAFF BIRC5 CKAP2L PRC1 KIF2C FOSL1 INCENP KIF22 AEN GTSE1 HMMR CENPF DONSON UBE2C FBXO5 CDCA2 KIF20A KIF11 CDC20 PRR11 E2F7 UBE2S
SACK1D CENPE SGO1 NUSAP1 CDCA3 BCORL1 WDR76 SHCBP1 ESCO2 BUB1B SLBP ZNF367 PSRC1 CDCA7 SPRY4 STIL ZWINT CDC6 USP37 HIVEP2 MCM10 KPNA2 SOX9 SPDL1 EPHA2
MIS18BP1 ARHGAP11A KIF18B KIF20B C5orf34 ORC6 SASS6 PIMREG CCNE2 KMT5A DTL ASPM TTK CCNF ATAD2 KIFC1 CDC7 TROAP RAD54L SUV39H1 RAD51 DEPDC1 F3 ECT2

Gene list: MEK162
Link: https://pubchem.ncbi.nlm.nih.gov/compound/10288191
